Organism: Homo sapiens
Source: Enrichr library LINCS L1000 Chem Pert
Set type: genes differentially expressed after treatment with a drug or compound
Resource: https://clue.io/

Up-regulated or higher (49):
CASP1 HLF ALDH9A1 HLTF HSP90B1 ANKRD36BP2 ADGRB1 LAMB4 DDX28 CD44 HCG4B ALDOA DICER1 HSPH1 HADHA TMEM258 BAHD1 NR0B1 CLEC1B ASB8 CDHR1 ZNF586 TJP1 TMT1A ERLIN1
ARID1A CORO1A BSPRY NREP ARHGEF6 OPRM1 CFH GAPDH LOX PNLIPRP2 CNOT8 EML3 MPC2 ATP6V0E2 CNGB3 GPRASP3 SOX4 ATP2A3 PTK2B IGHM MELK AMZ2 PHGDH WFS1

Down-regulated or lower (43):
- ADGRE5 (adhesion G protein-coupled receptor E5)
- ALDH3A2 (aldehyde dehydrogenase 3 family member A2)
- AMDHD2 (amidohydrolase domain containing 2)
- ANAPC5 (anaphase promoting complex subunit 5)
- AOAH (acyloxyacyl hydrolase)
- AP3S2 (adaptor related protein complex 3 subunit sigma 2)
- ARID5B (AT-rich interaction domain 5B)
- ASMT (acetylserotonin O-methyltransferase)
- BMAL1 (basic helix-loop-helix ARNT like 1)
- BTBD3 (BTB domain containing 3)
- CALU (calumenin)
- CAPNS1 (calpain small subunit 1)
- CCDC81 (coiled-coil domain containing 81)
- CDKN2D (cyclin dependent kinase inhibitor 2D)
- CLBA1 (clathrin binding box of aftiphilin containing 1)
- CLINT1 (clathrin interactor 1)
- CMAS (cytidine monophosphate N-acetylneuraminic acid synthetase)
- CNOT6 (CCR4-NOT transcription complex subunit 6)
- COCH (cochlin)
- COPS7B (COP9 signalosome subunit 7B)
- COPS8 (COP9 signalosome subunit 8)
- CPOX (coproporphyrinogen oxidase)
- CRIPT (CXXC repeat containing interactor of PDZ3 domain)
- DSN1 (DSN1 component of MIS12 kinetochore complex)
- EAF2 (ELL associated factor 2)
- ERLIN1 (ER lipid raft associated 1)
- ETF1 (eukaryotic translation termination factor 1)
- GAPVD1 (GTPase activating protein and VPS9 domains 1)
- GAS8-AS1 (GAS8 antisense RNA 1)
- GDI2 (GDP dissociation inhibitor 2)
- HBS1L (HBS1 like translational GTPase)
- KCNK15 (potassium two pore domain channel subfamily K member 15)
- MAMLD1 (mastermind like domain containing 1)
- NR3C1 (nuclear receptor subfamily 3 group C member 1)
- PARP1 (poly(ADP-ribose) polymerase 1)
- PHKB (phosphorylase kinase regulatory subunit beta)
- SMNDC1 (survival motor neuron domain containing 1)
- TEAD3 (TEA domain transcription factor 3)
- TNFRSF21 (TNF receptor superfamily member 21)
- TOR1AIP1 (torsin 1A interacting protein 1)
- TOX4 (TOX high mobility group box family member 4)
- UCP3 (uncoupling protein 3)
- XBP1 (X-box binding protein 1)

Gene set: CPC019 HCC515 6H-BRD-K50234570-10.0
